# methylbenzethonium chloride-3943

Organism: Homo sapiens
Source: Harmonizome dataset CMAP Signatures of Differentially Expressed Genes for Small Molecules
Set type: small molecule perturbation
Association: gene-small molecule associations by differential expression of gene following small molecule perturbation
Measurement: gene expression by microarray

Increased expression (97):
- PPP1R12B (protein phosphatase 1 regulatory subunit 12B)
- AMOT (angiomotin)
- NUPR1 (nuclear protein 1, transcriptional regulator)
- KLHL24 (kelch like family member 24)
- SAFB (scaffold attachment factor B)
- MT1F (metallothionein 1F)
- ASNS (asparagine synthetase (glutamine-hydrolyzing))
- ITGA7 (integrin subunit alpha 7)
- STUM (stum, mechanosensory transduction mediator homolog)
- ASAP3 (ArfGAP with SH3 domain, ankyrin repeat and PH domain 3)
- GEM (GTP binding protein overexpressed in skeletal muscle)
- GRM7 (glutamate metabotropic receptor 7)
- MT1X (metallothionein 1X)
- RPL35A (ribosomal protein L35a)
- COL1A1 (collagen type I alpha 1 chain)
- BTN3A1 (butyrophilin subfamily 3 member A1)
- ATXN3 (ataxin 3)
- FUT6 (fucosyltransferase 6)
- SLC7A11 (solute carrier family 7 member 11)
- BDKRB2 (bradykinin receptor B2)
- PER1 (period circadian regulator 1)
- CACNB1 (calcium voltage-gated channel auxiliary subunit beta 1)
- DUSP4 (dual specificity phosphatase 4)
- ENTPD1 (ectonucleoside triphosphate diphosphohydrolase 1)
- ALX4 (ALX homeobox 4)
- MT1HL1 (metallothionein 1H like 1)
- PPARD (peroxisome proliferator activated receptor delta)
- IL1RN (interleukin 1 receptor antagonist)
- CDH11 (cadherin 11)
- KEL (Kell metallo-endopeptidase (Kell blood group))
- RGS14 (regulator of G protein signaling 14)
- HOXA10 (homeobox A10)
- CA9 (carbonic anhydrase 9)
- PIDD1 (p53-induced death domain protein 1)
- N4BP2L1 (NEDD4 binding protein 2 like 1)
- PDIA2 (protein disulfide isomerase family A member 2)
- HR (HR lysine demethylase and nuclear receptor corepressor)
- KRT32 (keratin 32)
- FOS (Fos proto-oncogene, AP-1 transcription factor subunit)
- RUNX1 (RUNX family transcription factor 1)
- RORC (RAR related orphan receptor C)
- CASP10 (caspase 10)
- PRR34 (PRR34 long non-coding RNA)
- TGM2 (transglutaminase 2)
- ICAM1 (intercellular adhesion molecule 1)
- NTRK3 (neurotrophic receptor tyrosine kinase 3)
- CD48 (CD48 molecule)
- DDIT4 (DNA damage inducible transcript 4)
- CHRNB3 (cholinergic receptor nicotinic beta 3 subunit)
- VLDLR (very low density lipoprotein receptor)
- EPM2A (EPM2A glucan phosphatase, laforin)
- MAFF (MAF bZIP transcription factor F)
- ME3 (malic enzyme 3)
- HHLA1 (HHLA1 neighbor of OC90)
- MT2A (metallothionein 2A)
- CACNA2D1 (calcium voltage-gated channel auxiliary subunit alpha2delta 1)
- TSC22D3 (TSC22 domain family member 3)
- TNK2 (tyrosine kinase non receptor 2)
- IRS2 (insulin receptor substrate 2)
- CGA (glycoprotein hormones, alpha polypeptide)
- CTIF (cap binding complex dependent translation initiation factor)
- CHAC1 (ChaC glutathione specific gamma-glutamylcyclotransferase 1)
- FYN (FYN proto-oncogene, Src family tyrosine kinase)
- MAGEA5P (MAGE family member A5, pseudogene)
- NEUROD6 (neuronal differentiation 6)
- CALCR (calcitonin receptor)
- DIO2 (iodothyronine deiodinase 2)
- BMP1 (bone morphogenetic protein 1)
- PHLDA1 (pleckstrin homology like domain family A member 1)
- ITGB3 (integrin subunit beta 3)
- ABCG4 (ATP binding cassette subfamily G member 4)
- NEAT1 (nuclear paraspeckle assembly transcript 1)
- DDIT3 (DNA damage inducible transcript 3)
- SPN (sialophorin)
- IL21R (interleukin 21 receptor)
- GP1BB (glycoprotein Ib platelet subunit beta)
- CLDN17 (claudin 17)
- SAYSD1 (SAYSVFN motif domain containing 1)
- CEP112 (centrosomal protein 112)
- KCNB1 (potassium voltage-gated channel subfamily B member 1)
- SLCO4C1 (solute carrier organic anion transporter family member 4C1)
- TAT (tyrosine aminotransferase)
- SCUBE3 (signal peptide, CUB domain and EGF like domain containing 3)
- PSAT1 (phosphoserine aminotransferase 1)
- ATF3 (activating transcription factor 3)
- FGF4 (fibroblast growth factor 4)
- KLF6 (KLF transcription factor 6)
- RIMS3 (regulating synaptic membrane exocytosis 3)
- ADD2 (adducin 2)
- TNFAIP3 (TNF alpha induced protein 3)
- MAGEA3 (MAGE family member A3)
- FAM234B (family with sequence similarity 234 member B)
- INHBE (inhibin subunit beta E)
- ZNF280A (zinc finger protein 280A)
- MT1H (metallothionein 1H)
- TNXB (tenascin XB)
- EGR1 (early growth response 1)

Decreased expression (99):
OSGEPL1, KRI1, MANSC1, IQSEC2, XK, HROB, KIAA0319L, ZNF34, FSTL3, WDCP, SLC5A5, FOXC1, SLIT2, CD82, ACTR8, DBR1, VASH2, KLHL21, ARID3B, RFXAP, PLAC4, KCNS3, PODNL1, RNF126P1, ZNF668,
ZBTB6, RAB40C, DNAAF2, UPK2, GCNT1, MTA2, DHX35, PCOTH, SPINK4, PRRG1, FAM50B, EHHADH, ARMC6, DTX2, GNAZ, ETNK2, PCDHB3, SLC68A1, TICAM1, TMSB15A, BBS10, PAFAH1B2, GRWD1, MCM10, KCNK12,
TAOK1, CD34, TRDMT1, RBM41, VPS50, HERC6, PSG4, HTR1F, POLR1G, GPR27, CAMTA1, GK3, ASAP1-IT1, F8, H2AC14, NRSN2, CASKIN2, CCNE2, ARHGEF26, USB1, MACF1, PRR4, KRT83, CDHR2, ZNF324,
GPRIN2, ITGA8, AP1S1, ZBTB48, METTL8, SENP7, MRPL44, SLC44A1, BAHCC1, METTL16, NXPE3, ZSWIM1, PREX2, RRS1, IP6K1, POMT2, PDE12, NPY1R, TRIM21, PHC1, SCGB2A2, ZNF862, ATF7IP2, ZNF446
